Organism: Homo sapiens
Source: Harmonizome dataset CMAP Signatures of Differentially Expressed Genes for Small Molecules
Set type: small molecule perturbation
Association: gene-small molecule associations by differential expression of gene following small molecule perturbation
Measurement: gene expression by microarray

Increased expression (100):
ANK1, ARR3, BAAT, BAZ2A, BGN, BIN1, BRF1, BRS3, BTG2, C1orf54, CD1B, CIB2, COL4A1, CRHR2, CRYBG2, CSF1, CYP4F12, DAB2, DEFA4, DENND5B, DIAPH2-AS1, DRC3, DSC3, ECM1, ELK1,
EML2, FCN2, GPR137, HBE1, HS3ST2, HSF1, IFT27, IGKV1D-13, ITPR1, ITPR3, KCNE1, KRT8, LAMP1, LDB3, LILRA1, LOC399491, MAGEB2, MAP1A, MAPK8, MAPRE3, MBNL2, MEGF8, MR1, MTMR8, MYH14,
NF2, NHERF2, NKX2-8, NMBR, NPC1, NUPR1, OLFML2A, OR2B6, PAX1, PAX3, PLTP, PLXNA2, PPP2CB, PPP5C, PRKCB, PRUNE2, PTGER3, RAB11B, RNF122, RNF17, RPS4Y1, RTN2, RUNX1, SCLY, SH3GL3,
SHANK1, SIRT5, SLC10A1, SLC11A1, SLC22A7, SLC49A3, SLC7A9, SLCO1C1, SP100, SUGP1, SV2A, TBX6, TENT5C, TM4SF1, TNFRSF25, TTC38, TTC39A, VAMP1, VIPR1, WIPF1, XAF1, ZBTB17, ZCCHC4, ZEB1, ZNF235

Decreased expression (96):
ZNF551, KCNF1, IFT140, CDADC1, SYT17, PDE12, RNF123, TMEM242, PLEKHO2, KIR2DS1, LZTS3, GPRIN2, ZNF573, DUSP8, ADAP2, IL22, FBXL6, ZNF747, STEAP1, H4C4, GAS2, PMCHL1, CD79A, ODAD2, ATP8B2,
PTPRCAP, KLHL25, A1CF, H2AC16, SLPI, LYL1, CFAP44, RIPK4, BTF3P12, IL15RA, TSC22D4, REPS2, ASPSCR1, TGFB1I1, RLN1, SREK1IP1, ADAM23, ARRB1, TOM1, ADTRP, PRELID3A, HOXA4, H4C5, HSPA1L, CHRNB2,
GNG3, NME5, TOP6BL, DGAT1, GABRR2, C5AR2, EGFL7, ITGA5, LHX1, CYP26A1, NTF3, CEMIP, MAP3K8, GRAMD1C, HOXC8, CLCN2, ZDHHC14, YEATS2, MAST3, MRPL52, ITGA3, ZNF286A, MEFV, PDK4, TMLHE,
CRY2, TNFSF9, FAAH, PACS1, BMP10, CRYBG3, PMCH, HAMP, MYLK, SMARCD3, SLC17A2, DEF6, TICAM1, CHRNA6, LOC390998, PLA2G15, WDR4, GRB7, SPRY2, CORO7, DRD1

Gene set: terazosin-6092
